Organism: Homo sapiens
Source: Harmonizome dataset Tahoe Therapeutics Tahoe 100M Perturbation Atlas
Set type: drug perturbation
Association: gene-drug perturbation associations by differential expression of gene following drug perturbation
Measurement: gene expression by RNA-seq

Increased expression (100):
PDIA4, GPC6, HSP90B1, UBC, ASPH, ZYX, CALU, HIVEP3, HSP90AB1, IMMP2L, JUN, NPAS2, UBR5, IFRD1, FMNL2, FNDC3B, P4HB, PFKFB4, CALR, KMT2C, GBE1, SETBP1, PTGS2, WSB1, MKLN1,
MCL1, CD109, CTTNBP2, FLNB, PTPN14, RPS27A, PRELID2, CDC73, FRMD4A, MACF1, COPA, EEF2, RTN4, MDGA2, SLC2A3, KMT2E, FMN1, ITPR1, EMP1, TANC1, HSPA5, RBM33, PTPRG, SFPQ, YWHAG,
HDAC9, EGLN1, DIAPH2, LDHA, VMP1, CSNK1A1, KDM3A, ENO1, AHNAK, AGAP1, ZSWIM6, USP9X, PHLDA1, NFKBIZ, ABL2, TFG, P4HA1, SMYD3, CCNL1, FOS, SIPA1L1, CANX, UAP1, PITPNC1, GLG1,
EXT1, UBE2D3, VCL, OSBPL10, ZMYND8, HMCN1, DOCK4, ANO6, TMEM255B, DSCAM, MRTFA, DCBLD2, VPS13B, PTPRM, NAP1L1, MNAT1, MTPN, UTRN, PPME1, PARD3B, ZNF827, RCAN1, NUP58, FAM168A, IGF2BP2

Decreased expression (100):
- GAPDH (glyceraldehyde-3-phosphate dehydrogenase)
- VGF (VGF nerve growth factor inducible)
- MT2A (metallothionein 2A)
- SERPINE2 (serpin family E member 2)
- AKAP12 (A-kinase anchoring protein 12)
- IFI16 (interferon gamma inducible protein 16)
- IGFBP3 (insulin like growth factor binding protein 3)
- ACTG1 (actin gamma 1)
- CENPF (centromere protein F)
- FN1 (fibronectin 1)
- NAV2 (neuron navigator 2)
- HLA-B (major histocompatibility complex, class I, B)
- TNNC1 (troponin C1, slow skeletal and cardiac type)
- PTTG1IP (PTTG1 interacting protein)
- LAMB1 (laminin subunit beta 1)
- RPLP1 (ribosomal protein lateral stalk subunit P1)
- PKM (pyruvate kinase M1/2)
- RRBP1 (ribosome binding protein 1)
- RPS6 (ribosomal protein S6)
- ICAM1 (intercellular adhesion molecule 1)
- VDAC1 (voltage dependent anion channel 1)
- LGALS1 (galectin 1)
- NUCKS1 (nuclear casein kinase and cyclin dependent kinase substrate 1)
- RPL19 (ribosomal protein L19)
- B2M (beta-2-microglobulin)
- LMNA (lamin A/C)
- MAML3 (mastermind like transcriptional coactivator 3)
- CTSD (cathepsin D)
- TNFRSF19 (TNF receptor superfamily member 19)
- TRIM2 (tripartite motif containing 2)
- HSPD1 (heat shock protein family D (Hsp60) member 1)
- MARCKS (myristoylated alanine rich protein kinase C substrate)
- MKI67 (marker of proliferation Ki-67)
- TAC4 (tachykinin precursor 4)
- TAGLN2 (transgelin 2)
- GSN (gelsolin)
- TOP2A (DNA topoisomerase II alpha)
- GNAS (GNAS complex locus)
- BHLHE40 (basic helix-loop-helix family member e40)
- NES (nestin)
- DCT (dopachrome tautomerase)
- RNF24 (ring finger protein 24)
- SCFD2 (sec1 family domain containing 2)
- LGALS3 (galectin 3)
- TANC2 (tetratricopeptide repeat, ankyrin repeat and coiled-coil containing 2)
- CUX1 (cut like homeobox 1)
- CAVIN1 (caveolae associated protein 1)
- IFITM3 (interferon induced transmembrane protein 3)
- EIF4H (eukaryotic translation initiation factor 4H)
- ARPC1B (actin related protein 2/3 complex subunit 1B)
- TPT1 (tumor protein, translationally-controlled 1)
- TAX1BP1 (Tax1 binding protein 1)
- GDF15 (growth differentiation factor 15)
- FBXL7 (F-box and leucine rich repeat protein 7)
- RPL9 (ribosomal protein L9)
- IGFBP7 (insulin like growth factor binding protein 7)
- KPNB1 (karyopherin subunit beta 1)
- IFITM1 (interferon induced transmembrane protein 1)
- FTL (ferritin light chain)
- CALD1 (caldesmon 1)
- HSPG2 (heparan sulfate proteoglycan 2)
- RPS19 (ribosomal protein S19)
- A2M (alpha-2-macroglobulin)
- TMEM123 (transmembrane protein 123)
- SLC38A1 (solute carrier family 38 member 1)
- HILPDA (hypoxia inducible lipid droplet associated)
- SLC25A4 (solute carrier family 25 member 4)
- PRAME (PRAME nuclear receptor transcriptional regulator)
- RSL1D1 (ribosomal L1 domain containing 1)
- HSP90AA1 (heat shock protein 90 alpha family class A member 1)
- RPL36 (ribosomal protein L36)
- CD74 (CD74 molecule)
- MYH9 (myosin heavy chain 9)
- RPS29 (ribosomal protein S29)
- RPL31 (ribosomal protein L31)
- SFTPA2 (surfactant protein A2)
- ASPM (assembly factor for spindle microtubules)
- PLIN2 (perilipin 2)
- DDX24 (DEAD-box helicase 24)
- CCDC91 (coiled-coil domain containing 91)
- BAIAP2L1 (BAR/IMD domain containing adaptor protein 2 like 1)
- HNRNPH1 (heterogeneous nuclear ribonucleoprotein H1)
- GHR (growth hormone receptor)
- ERC2 (ELKS/RAB6-interacting/CAST family member 2)
- LRAT (lecithin retinol acyltransferase)
- LARGE1 (LARGE xylosyl- and glucuronyltransferase 1)
- LCORL (ligand dependent nuclear receptor corepressor like)
- HMGB1 (high mobility group box 1)
- TMEM158 (transmembrane protein 158)
- RPS8 (ribosomal protein S8)
- RPL34 (ribosomal protein L34)
- RPL35A (ribosomal protein L35a)
- HSPB1 (heat shock protein family B (small) member 1)
- RPL26 (ribosomal protein L26)
- MED13 (mediator complex subunit 13)
- LOC102724023 (glutamine amidotransferase class 1 domain containing 3B)
- GOLGB1 (golgin B1)
- GOLGA4 (golgin A4)
- BMPR2 (bone morphogenetic protein receptor type 2)
- IGF2 (insulin like growth factor 2)

Gene list: Ropivacaine (hydrochloride monohydrate)_C32
Ropivacaine (hydrochloride monohydrate) perturbation in C32 cell line (Tahoe Therapeutics)
